Organism: Homo sapiens
Source: BioGRID ORCS
Library: Brunello (human) (CRISPRn, knockout, Cas9)
Format: Pool, positive and negative selection
Genes scored: 19115
Analysis: CRISPRBetaBinomial
Hit criterion: Score.2 (p-Value) < 0.01
Study: Kwanten B (2023), PMID 36731340

Hits (1511):
TRAF3IP2 TMC1 ATRIP PIAS4 ZNF79 GATA6 TLCD4-RWDD3 KIAA0513 CAPN9 PPARG CD244 GOLGA6A FNDC8 CHAC2 PRR15L ACACB ASZ1 PTS RASAL3 PACSIN3 SLC61A1 CYB5R2 ABCC5 SULT6B1 PDE6A
ADGRL2 PRR25 SBNO1 ZC3H12D KCTD19 CTSH TMEM255A LYPLA1 GRTP1 MFGE8 SNU13 ADGB STOML3 ARHGAP42 RTL9 SMIM12 OR2B2 CDK15 POMT2 FAS SLC19A2 PRXL2A S100A6 PLPPR3 FGFR2
TBC1D14 FAM181A TNNT1 TFAP2D ANTXR2 PLEK2 TAAR9 TMEM185A BST2 CYP26A1 MGAT4A HCN2 ZNF248 FBN3 FER1L6 DNAJC27 JPH4 PPP1R14C MAP1B TMEM41A ZNF135 GPR50 SNUPN SPNS3 RNF32
WBP1L SDC3 APOA2 ISG15 DYNC2LI1 LINC01619 LYPD4 PON1 HOXA7 CD8A CNTRL ZHX1-C8orf76 SHISA5 GRPR SPSB2 MITF AXDND1 SPEF2 KRT8 NPFFR1 OR6N2 PRMT2IP PDXDC1 ZNF668 UGT1A5
FAM222A PLIN3 BCL2L12 HEXD NEB RSAD1 EVX1 B3GNT6 ZNF264 ROPN1B SPRR1A PCDH8 COMMD2 TBC1D4 SLC22A11 MAN1B1 TUBB1 EFNA4 FCN2 PARP4 H1-8 RECQL5 ALOX15B SYT1 ARMC8
SLC22A2 CHRNA7 ZDHHC2 NFAM1 CSF1 HNRNPCL2 MMAB CCN6 UBE2O MYO1G VWA3B FABP5 NDUFA12 RIBC2 SHISA9 OR4D5 POMGNT1 SEMA6D CBFA2T3 SLC20A2 EOLA2 CKMT1B LARGE2 RAB39A GCNT7
PTH2R NAT8B CYB5R3 SLC52A1 SORT1 DPP6 LHFPL4 MOS TBC1D3B RNASE13 TIPE3 AKR1B10 ASPNAT ISL1 ESPNL NECAB1 ISCA2 GAMT MYBPHL KRT17 ITGA3 CHDH LRIG1 SVBP MMD2
TNRC6A SCGB3A1 WDR53 CDK5R1 TMC8 FOXJ1 TSSC4 SETD9 THSD4 GEMIN7 HRAS PLGLB1 PLAAT1 MTHFS TMIGD2 NAALADL2 ALKAL2 TMSB4Y COL13A1 HOXA4 BEX3 TTLL4 TEX2 GID8 SERTM1
SERTAD4 SLC4A1AP RAB32 CDC37L1 FUNDC1 RAG1 AKAP6 POU2F1 PBK SSH2 MAP3K21 PERM1 MARCHF10 WDR38 LRCH4 Non-Targeting TTF2 ACKR5 SULT1C2 PRR27 ZNF180 PANO1 MPHOSPH6 SNCA NUDT15
LAP3 ZNF41 RNF25 BMX BEND2 TPTEP2-CSNK1E SST TMEM102 STARD7 ZMYM6 HDAC6 TRIM47 MPPED2 HES6 RPRM PMS2 PRDM5 GPAA1 RPS29 MAML3 PLCG2 LRRC72 IER2 DAAM2 C3orf18
TRIM58 OR1A2 CFHR4 CYGB NYX TAS2R14 PRM1 BMP3 TEX30 PALM2AKAP2 KRTAP9-8 PLXNB2 ANKMY1 CAMKK2 LAMA2 TSPYL1 SPHK1 LRRC34 TNFRSF13C HTRA1 OR51F2 SLC15A2 FOCAD TNPO2 ATPSCKMT
DCBLD2 CNTLN GTF2H4 POGLUT2 ARSK UNC13A RPGR GALNT8 GCGR LINC02901 HMHB1 APOH EXO5 ABCA2 C15orf61 TMPRSS5 HERC6 GRIK2 CPNE2 MSMO1 SLC9A6 NTAQ1 SPATA6 PGRMC2 ANKRD54
NRROS OR52E6 F3 KCNH5 ADHFE1 FGF8 DELEC1 ATP6V0A4 PLA2G15 CNGB3 FAM168A DRC10 SPDYE5 CLCN4 STARD3 DPEP1 CT47A7 LINC03086 OTOS STRN ZNF419 APOE RINT1 LHX5 KRTAP24-1
ZNF530 PRAMEF27 PLA2G3 ZBED8 SLC28A2 KLHL26 RASGRF2 CALR MIMS2 IWS1 OR1C1 AMOTL2 PFN3 GIGYF1 TEC ATP7B DNAL1 PIP4K2B DIABLO TMEM109 CANX SLC4A3 NEBL HNRNPCL3 NTSR1
SMPD1 MEOX1 COX5A JUND SNX16 ANAPC7 SART1 PCMT1 LMNTD2 NFIC RCAN3 ABCC1 CUBN CEP290 PALS1 VPS35L DCANP1 TCEAL9 PALM3 NAT16 EPM2A ALDH2 ASB5 GRB10 KCNH6
WSCD2 ADGRG7 MATN3 CCDC170 CGAS ANKRD10 LY96 TAS2R43 LRFN1 PCGF3 EMC9 PMEL ABCB11 TREX2 UAP1L1 GPR174 PRRG3 XAGE3 OR8K5 OPN3 GPR141 TRIM27 WDCP NR4A2 CD72
ZNF414 RPGRIP1 C6orf15 OR13D1 SCML2 GABRA3 SLC2A10 ELK1 LYST SAMD9L AVPR1A SSR4 TOR1B CTNNA1 CD79A SHOC1 OR4C12 SLC7A14 PALM ANXA8 SYDE2 GPRIN3 SGK2 PGAP4 MYOF
MINDY1 TMEM265 MAGOHB FZD5 PKN3 ZMYND19 RSPH1 ANXA13 SHARPIN BCL2 CYP2C8 SHLD1 TAS2R13 COLQ BCKDHB RDX PRR15 RESF1 FOXD2 TCTN2 FOXP3 SP140L PLCH1 TMED7 DCDC1
OR4D1 SAP30L SLC39A12 HYDIN WFDC3 GLRX TMEM54 GIPC3 KIAA2012 HOXC6 PNMA8A NOG OSER1 JOSD1 LIPK HIRIP3 FSBP SNED1 PRRX1 LRBA EFR3A EDAR ARRDC2 MRTO4 SFT2D3
ZNF708 PBDC1 ANKRD28 TAP2 KIF19 VSTM1 DTWD1 OR51T1 SP110 LINC02210-CRHR1 LIMD2 TRIM64 CCNG2 SLC32A1 CLEC9A DCP2 GCHFR C22orf42 TEK OR2AE1 SLA ACRBP UCMA ARPIN CDH7
PCK1 OR5AN1 LCORL GJC3 P2RX7 MFAP3 RBKS NUDT19 ZNF682 TNFSF14 CNTFR FLRT2 VTCN1 PRICKLE3 NFIX MC5R WDR27 NPAP1 ZNF397 OAS1 RGS12 TRARG1 UPK2 TSPAN13 KIF20A
CCDC97 HDAC10 RAET1G CD1E CRCT1 LINC02872 PBX1 KIF13B TBC1D21 RHEX RABIF CCR6 TPP1 C11orf71 SLC30A3 SSTR1 MICALL2 MFSD2A CTAG2 WFDC10B ITGA10 C15orf32 B4GALT2 SMARCE1 UCN2
SAXO4 SCX PLCXD3 ZNF394 MRC1 PTPRE CYP11B2 PRSS37 ITM2A ADGRG5 ARHGEF7 SMKR1 HEPHL1 DCAKD RBM43 CYP26B1 SLC26A1 RNF150 MTURN MDFIC RECQL4 TCP10L2 TRPV2 PGCKA1 FSTL1
TSC22D4 NFE2L3 ENO2 PRKCA OR6A2 H4C8 PGBDF POLR2H ZMIZ1 DCAF12L1 ACTN1 CORO1C CDKN2A GSTM2 PPP1R42 TAF1D ARSF NCAM1 ZNF138 ANKRD27 VASN MYCL STC1 HYCC1 MYOM2
GALNT17 SLC10A6 DNAH9 GABBR2 CRYBG2 MYT1L KLKB1 RFFL OR9A4 CETP RUMY3 TET3 MIIP ZNF496 EPX KIAA1191 TRIM26 SEMA4F LBR ELOVL4 WARS2 ZIC5 BOK SLC22A7 CD28
KRTAP23-1 KDM6B NKX6-3 LILRA1 LCE3E KCNN2 TMEM236 NABP1 B3GALT2 LPIN3 MAD2L1BP GAGE12H TENM1 ADAR TMEM89 CABP4 EIF4E1B MPP7 DDI1 ZNF382 FAM186B H2AC21 ATP1B2 SOWAHD SFT2D1
MATN2 ACTG1 LDHA NDUFS4 F10 EFCAB14 NAXD ZNF90 TSPAN9 RDH5 UBR7 HYKK SLC35G2 CASP6 UNC5CL ITPR3 STOX1 TAS2R1 DHRS4 C12orf56 NF2 TTI1 MAP6D1 ZNF575 STX7
ELAVL3 ATRN ANO8 ANAPC15 ALDH1A2 ACTL7B NUDT14 GPR84 EPB41L4A LIPH LBX1 HGSNAT GRIA1 PANK1 PDCL PRSS21 TGIF2 POMK DAZAP2 LCN10 DOK6 PTGER2 CFAP90 AIRE HTR3A
ZNF627 XKR9 SPSB4 KLHL22 RCVRN CDC42EP2 CD33 HSPH1 USH2A LPAR4 PPIAL4C PCDHB14 LRRC27 TLR8 FBXO44 GTPBP6 ADAMTS19 LRRC3C ODF2L OR4K2 ZNF322 MSANTD2 SLC2A13 HHEX SLC25A41
AMN1 AGBL2 TECPR2 GNG13 DUSP15 JUP ST6GALNAC1 UTY GSTA5 DUSP2 OR10A5 HNRNPH1 MTMR4 KCNK2 ZBED1 FBXL4 MAP7D1 SPDYE3 C18orf54 LGR6 RANBP2 C21orf91 APBB1IP ITGA6 RTN3
NLN NOD1 MECP2 MMAA TSPO2 MAD2L1 ADPRM HRH1 SH2D3C OR10S1 UBTD2 LRRC25 PLAC8 GARRE1 CIDEB ARPC5L KIF1C MOGAT1 ZNF483 ANKRD65 RAB33A PLIN5 DCT CD40LG ABCA6
FAM161B CYP17A1 KLHDC3 GUCY1A1 CIMIP5 CARHSP1 TRPV6 FOXD1 CFL1 SGTB TRIB3 KRTAP2-4 BICRA DHX32 IFNL1 MEI4 BBS10 ADD3 OSTM1 AQP11 PPM1F OR51D1 ADAM20 PEAK1 CTSE
SPTSSB MBTD1 GPLD1 ECM1 PSMG2 PNLIPRP2 DNAAF8 E2F1 STK32B SLK HMCN1 MAS1 BET1L CLEC2L SAA2-SAA4 GAREM1 AAR2 DRC12 PPP1CA CCDC93 RASIP1 MARF1 ITPR1 OR2W3 BAALC
HHIPL1 SLC25A18 HMG20A TNS3 BPY2C GATAD2A ZBTB25 MRPS5 H3C2 PIP4P1 FAM76A NAPEPLD PBXIP1 RRAS2 MPI CLDN2 C4A MACF1 MCEE MBP CYP2C9 KHNYN ETFRF1 CAVIN3 TOM1L1
PCED1A SOX14 PTAR1 POPDC3 MANBAL RAB26 AMY2B AKT2 SELENOW GAD1 MTCP1 DHRS4L2 CT45A9 CACNG4 POLDIP3 CCR8 FGF22 TPSG1 SLC19A1 SPIRE1 CSRP2 SFRP5 FOXR1 DBNDD1 DPP9-AS1
TNFSF4 ZNF600 COBL TEX13A ADGRG6 AFP GPAT3 SLC26A3 ZSCAN23 ATG4C PLXNC1 XPO7 AIF1 USP33 ETFDH MAPK9 GLRA1 PHF21B CYS1 CHRNA2 ACTL7A NDFIP2 GYPC KHDC1 KCNE4
CADM3 CUL7 C1QTNF9B PSG11 CARD6 CACNG2 RAB4A ADD1 ATF7 LY6G6F C10orf120 INSYN2A KRT6C DZIP1 NKX6-1 CLU PGF IL15 PTPRQ HSF4 NEU4 PROB1 L2HGDH COX6B2 ZNF615
XDH ANKRD66 MFSD6L SPEM2 INTS9 PRDX1 CYSRT1 ZBTB20 MUC3A OR10Q1 XKRY HLA-DRA FAIM2 CD300E GARIN5A LDLRAD3 PHOX2B TCF24 TCHP XKR6 C16orf90 PDCD6 NR2F6 ZNF516 AIG1
TSKS OR51L1 MROH7 PIRT TLR10 LRRN4CL OR8H2 ORMDL1 NUP58 TMEM59L ZNF280D SRRT MAEA MLXIPL RCC2 OR10K1 COG7 OPRD1 SSX1 ZNF547 TJP1 RGSL1 MORC3 MAFA GNPDA1
FAM43B INPP5J HECA ZNF517 N4BP3 TBC1D9 CCPG1 MRAP TYW3 RAP1A ZNF700 TRIM15 FUT9 UQCC1 TCF15 COMMD7 DPM2 PCDHGB5 TTBK1 L1TD1 KSR2 SLC38A8 PGAP1 SELENOT ATOSA
ACTL9 TMEM250 RAD54L2 SLC25A24 IL12B MYOD1 GLYATL3 ARL8A FAM234B TOR2A TEP1 SMIM5 DAB2 COPRS FAM120A ATP10B OR4C13 ZRANB1 TAAR2 NAPSA PSPN FAH OLFML1 LAMC2 HS1BP3
TMEM132E-DT SLC28A3 CHADL MYH14 IFT27 TXNDC8 MTMR14 RENBP PRAMEF6 TTC12 MOCS1 PATE4 IGF1R HSF1 EGF LCE3A NKX6-2 ZC3HC1 FAM3A ZCCHC18 RPS6KA3 MVB12B TMEM107 CCDC51 LOC100130357
JMJD8 MPZL2 OR8I2 SARDH PRAMEF8 ZBED3 LRIT1 ATCAY TRIM6 CYP3A7 NCSTN CFAP97D1 SMG8 RCBTB2 ERICH2 BRIP1 TMT1A ONECUT2 GNG2 CENPA FXYD2 KBTBD6 TMEM42 IL12RB1 FUT6
TECRL CHRNA5 CAPRIN2 TMEM31 SYPL1 GPR6 RGPD8 MACO1 MMP26 IL17F ACTL6B SPACA9 XPO4 ARL6IP5 SNX3 BPIFB4 GOSR1 PODXL2 SLC9A2 ANXA7 BBX UGCG ARMCX3 RIC3 CREG1
PTCRA MSRB3 LUM SOX3 NPHS2 ANO10 TMCO1 IZUMO1R CFAP97 PPP2R5C ZNF696 SIRT6 ATN1 FAM169BP TOX UBQLNL ARL15 CHML ZNF853 TNFRSF6B NBPF3 CYP2W1 SNAI2 ASIC3 LRRC39
RD3L OR51M1 BUB1B PABPC4L MAP4K1 SCGB1D2 RAB14 PGPEP1L MAFB AMMECR1L HDAC8 POLQ KCNV1 KRT39 LYPD6B PIK3CG ALPK1 NHSL2 TRIM49D2 PSMB8 NCOA7 GADD45A ABCB9 C10orf55 PEAR1
BNIP5 FAF1 SLC30A4 BLMH C19orf47 GRIN1 C17orf67 HOMEZ EPHX4 CALN1 RD3 EFHD2 SLC18A1 MICA SLC4A11 TMEM81 TSHZ3 SOX17 MAOB FABP3 CCM2L IGF2BP2 JPT1 CES5A TAF1L
LRRTM1 TSPAN3 CA9 MMP9 PCBD1 MXD1 OR1L3 DSG2 TULP4 AMPD3 KIAA0319 MIOX NME9 CASTOR1 CCL16 PRTN3 DCUN1D5 BCL10 PRAMEF7 CPLX4 TESK1 NSUN5 TMEM217 IL16 FLACC1
PAM ZNF326 GLCE TRIM64B KATNAL1 VIL1 VXN KLK4 CCDC92 ASCC1 AMY1B MAGEB10 RNF148 GATA3 RBM15 METTL21C PDP2 TMEM144 RXRG HDDC3 NMT2 SFRP4 SRD5A1 H2BC1 PSMD5
INHBC ATP2B2 DUXA UFSP2 SLC6A17 C19orf33 ZFP62 DRD3 DNAJC25 NEU1 CLVS1 MAN2A2 ZDHHC1 FAAH2 CRACR2B CAP1 ZBTB10 TSPAN16 ZNF593 OLR1 ZFY KANK4 ETV7 YTHDC2 HMX1
CHST13 HINT2 SH3BP5 PCOLCE DNMT3L L1CAM MCCC1 KRT73 SOST CELA2B TMEM204 VCPIP1 DNAI1 WDR83OS USP6NL SNX12 LY6E SCOC CAVIN4 CALR3 MTM1 SLC44A3 DCAF8 POGLUT3 SAMD12
CHMP1A PLPPR2 CHN2 TMEM115 KCTD8 PCYT2 JARID2 SDC2 TMEM239 CPN1 ARAP3 ZNF503 VIRMA CD180 DDAH2 FMN2 FSCN2 CACUL1 TMEM223 SLC16A8 FRMD3 PCDHB10 PCIF1 NEO1 RAD54B
FBXO45 TMEM25 MYCBP RCAN2 WWC2 SMAD2 BRMS1L DUSP7 TESMIN PIN1 CEACAM19 RBFOX2 RMI2 FAM47E ARHGEF40 TOE1 MKKS SLC25A36 SOWAHB CCDC134 CTBP1 IQSEC2 ZNF580 TMEM45A ABCC10
PRRG1 LIMA1 SYT9 CA6 PTCH1 PPP2R2B MAPK8IP3 NAGK HBZ LRATD1 GKAP1 FZD10 C1orf53 HEATR6 NYAP2 MT1H HPR SNAP91 MAZ SLC35F1 OR4D10 RNF166 OR4C16 NR1H3 PKDCC
C7orf33 SLC10A2 HPS3 TREX1 SULT1A1 CDV3 JAML SLC18A3 CPEB4 PEX1 ZNF512B LIN54 NNT BPIFB1 GMEB2 KCNMB4 KRTAP12-1 ACADS LCN2 LRP2BP DNAI2 ABRAXAS1 MRPS28 FBXO8 PITX1-AS1
CLK2 MRGPRX1 DEAF1 UQCRQ ZFAND3 RBMXL3 WDR54 MIR3667HG FAM47A LDB1 SFXN1 ZNF473 C11orf98 INSL6 P2RX6 OR2Z1 CTDSPL ZNF746 KDM4B CACTIN CABP2 COL12A1 COPS7A VEGFC NRN1L
ZNF439 SOCS1 MRPL12 GFRA2 TMEM74 TMEM240 ABR HABP2 FAM107A TCF21 SYTL3 SPATA31E1 PHYHD1 ASCL4 C4B TLCD4 WDR90 GLRA2 DCAF16 ZBTB39 OR9Q1 MAP7 RCN1 CALHM3 STRC
ZNF567 ARHGEF3 NPHP3 OAZ2 BIVM-ERCC5 ZNF607 SALL2 OCM2 PRDX6 ECSIT TCP10L3 GPATCH2L ZAN OR10R2 PPP1R15A RTN1 RAC3 RAP1GAP TXLNG C1orf87 HYAL3 ZNF675 DIP2B PIGV ZNF140
HEATR3 TRIP12 ARHGAP15 DIRAS2 EDF1 NLRP8 GUCA1C DGKQ LRRC75B WDR37 MDM2 CLEC4D KCND2 CTHRC1 PPP2R5E KLHL30 BCL7C SENP8 NPEPPS ZC3HAV1 OR5B3 TFEB MOAP1 MBD3L3 MIA2
CIMIP4 VPS13B SAG LTV1 RHPN2 UIMC1 PRRC2A PDE7B CRB1 TRIO ZNF296 NPW THAP9 PDE6G ZNF114 FBXO42 FOXF1 SCAMP1 RPRD1A CENPBD1P ZNF112 TRIR FAP UBE2H ARG1
DDX19B HBEGF TGFB3 LHFPL3 EPC2 SCAI ZMYM4 CCND3 TAS2R38 UBP1 ASB8

Screen: Increased/decreased drug resistance in SK-MM-1, selinexor 140.0 nM
Hit genes with a positive lfc show increased resistance to selinexor|Hit genes with a negative lfc show increased sensitivity to selinexor
Cells: SK-MM-1 (Lymphoma or Leukaemia Cell Line)
Setup: Drug Exposure, 28 Days, selinexor 140.0 nM
Phenotype: response to chemicals
